Organism: Homo sapiens
Source: DSigDB
Evidence: expression signature from Connectivity Map microarrays

Down in PC3 cells (1):
PLEC

Compound: PHA-00816795
